Organism: Rattus norvegicus
Source: Enrichr library DrugMatrix
Set type: genes differentially expressed in rat or human cells and tissues after a compound
Resource: https://ntp.niehs.nih.gov/drugmatrix/

Up-regulated or higher (297):
Mmp2 Tns1 Atp5f1d Kdelr1 Ankmy2 Depp1 Pmp22 Ankrd13c Khdc4 Atp6v1f Ap1s2 Kank1 Rps6 Srsf11 Marchf6 Oxa1l LOC100125365 Tmem14c Actn2 Sec31a Tmem212 Dcxr Tob2 Htra3 Mfn2
Hrc Golga4 Pde4dip Clu Jade1 Eif5b-ps1 S100a4 Atp5pb Ldb3 Ak3 Psmd2 Habp4 Fundc1 Cnot10 Plpp7 Stt3b Resf1 Rnasek Ttc1 Ccdc141 Cstb Ube2j2 Slu7 Cd74 Rps11
Use1 Bhlhe41 Klf9 Ywhah Gclm Hipk1 Eln Scn1b Rnf10 Lmcd1 Txn1 Efr3a Mgp Pdp1 Pdlim1 Myh11 Cdv3l1 Mrpl16 Tspan3 Ctsf Vdac2 Gda C13h1orf115 Scn7a Inpp5a
Pdk1 Clic2 Ndufa5 Rfx7 Itga7 Stn1 Mdh2 Dhrs7c Ndufb10 Ergic1 Pdk4 Akt2 Alas1 Rpl12 Agrn Kdm4b Ndufb11 Lamtor2 Hadh Lamb2 Mier1 Clns1a Ppfibp1 Pdlim4 Eif4ebp1
Kgd4 Trim63 HIAT1 Slc7a6 Sln Igfbp5 Fbxw11 Park7 Uba2 Hmga2 Ldhal1 Pabir1 Ppp2ca Afg3l2 Postn Xirp1 Gsta2 Trappc13 Fxr2 Ppp1cb Akr1b1 Per1 Rbbp7 Popdc2 Cic
Atp5f1c Thbs4 Trappc10 Ahdc1 Acadm Vegfa Zfp36l1 Cipc Atp2b1 Tspan12 Herpud1 Cs Grpel1 Dnaja2 Gadd45a Vps51 Hk1 Sox18 Acadl Ltbp4 Nfe2l1 Sorbs1 Adora3 Lum Rapgef5
Atp9b Dyrk2 Cdk19 Nfe2l2 Rbm39 Ccng1 Apoe Eef2 Cxxc5 Casq1 Diaph1 Rtl8a Klc1 Cblb Ubr5 Slc30a9 Cert1 Iars1 Arl8b Serpina3c Fat1 Hprt1 Stard7 Rpsa Hip1
Cyp4b1 Myh9 Alpk3 Inha Apobec1 Myl3 Gask1b Plekha1 Son Abi3bp Ptcd3 Psme1 Arid2 Notch2 Dsp Dcn Rac1 Mpst Nploc4 Tsen34 Poglut3 Gars1 Wbp2 Hspb6 Gpx3
Tagln Hmgn1 Mybpc3 Ndrg4 Glod5 Id3 Trak1 Cpt1b Fgf9 Gspt1 Tpt1 Dohh Hand1 Akr1a1 Fahd2a Btbd1 Mxd4 Nek9 C19h1orf198 Sorbs2 Kat2b Tarbp2 Smap2 Decr1 Pccb
Purb Serbp1 Nlgn2 Irf2bpl Tcp1 Btbd10 Ctsh Dennd5a Fhl1 Urod Pkp4 Dram2 Hrg Ivns1abp Zfp644 Dab2ip Eif5 Cox8b Tnks2 Gc Rbis Kcna2 Spop Pecr Nek7
Aifm1 Hspb7 Nfib Pnpla2 Nme2 Tmed2 Cdipt Id1 Ptpn11 Acaa2 Cops4 Mpnd Cnppd1 Obscn Psma4 Ece1 Snx33 Tfam Efnb3 Golga7 Ckm Sf3b3 Atp1b1 Adgre5 Med25
Ifngr1 Col6a3 Med1 Plcg1 Sesn1 Cidea Dlat Wbp1l Snrpb Rack1 Fgl2 Xpo1 Tcea3 Hspe1 Pan3 Ucp2 Tsc22d4 Map1a Ankrd10 Sod2 Dusp11 Stat3

Down-regulated or lower (303):
Rps3a, Acat1, Trnt1, Btbd2, Slc25a3, Marcksl1, Cox7a2l, Stmp1, Pts, Ube2f, Ybx1, Hspa8, Cox5a, Tmem82, Wdr83os, Mrps27, Hspb8, Sdhb, Pla2g5, Ldhb, Nit1, Ndufs7, Map2k1, Gfm1, Mtx2,
Swi5, Lamp1, Ntmt1, Immt, Rps8, RT1-Da, Mrps9, Tnni3, Smpd1, Egln1, Mrpl45, Fth1, Snrnp27, Rpl23, Pth2r, Napa, Gabarap, Nap1l4, Arhgap21, Fam111a, Ndufv2, Smyd2, Ndufa3, Fos, Timm21,
C1h11orf58, Nrbp1, Uso1, Ltap1, Coa5, Ibsp, Csde1, Trim72, Ube2g1, Ndufb5, Plekhb2, Btf3, Cox17, Sms, Sae1, Lmod2, Zeb1, Pitpnb, St3gal6, Bzw2, Trak2, Pkp2, Eef1b2, Pttg1ip, Naxe,
Bckdhb, Dst, Desi2, Dus1l, Ndufaf8, Cc2d1b, Tle5, Atp5f1a, Ppp1r14c, Tubb4b, Penk, Alas2, Icam2, Pdia3, Rnpep, Mag, Spink8, Serf2, Eef1g, Hhatl, Dmac1, Ostf1, Dlc1, Trap1, Ldha,
Hopx, Dek, Ttc13, Selenop, Higd2a, Acta1, Ndufb7, Rgs5, Ugp2, Fads3, Ca14, Optn, Sumo3, Arhgap18, Rhot1, Iqsec2, Lamtor1, Eif3g, Timm17a, Mrps7, Anxa5, Ddx6, Rangrf, Ppp1ca, Thada,
Btg2, Ttn, Coq7, Fhl2, Mcrip2, Prdx2, Mrfap1, Mrpl11, Macrod1, Bola3, Slc6a18, Mrpl15, Ndufs2, Galnt2, Prph, Schip1, Hbs1l, Cox14, Pcmtd2, Cul3, Eci3, Calm3, Chpt1, Rab6a, Csrp3,
Samm50, Hsbp1, Slc38a2, Anapc11, Rps15, Abtb2, Mrpl18, Pklr, Tpm1, Atp5mc2, G0s2, Lix1l, Atp5po, Ciapin1, Srsf5, Clpp, Psmb10, Atp6ap2, Pkig, Cavin2, Fbxo7, Hspa5, Fmc1, Pgam1, Atp6v1c1,
Tsc22d1, Rpl29, Dynlt3, Rai14, Uqcc1, Phlda1, Ran, Suclg1, Echs1, Rpl32, Rdm1, Rps17, Mrps24, Tacr1, Txnip, Sdcbp, Tmcc2, Ndufa10l1, Hltf, Bsg, Clpx, Ppif, Jun, Kmt2b, Psmb3,
Bmal1, Mcee, Fh, Gpn1, Cisd1, Mrps16, Mrpl43, C1qbp, Tomm22, Snapin, Ywhag, Mrpl17, Mylk3, RGD1561181, Itm2c, Cycs, Slc25a4, Cdc42, Tmem256, Mims1, Adam15, Ccn2, Fam174a, Gnb1, Gyg1,
Fech, Hibadh, Etfb, Hadhb, Pgap6, Nop10, Kcnk3, Fabp4, Pkdcc, Kansl2, C17h6orf62-ps1, Ehd1, Fam120a, Mmp15, Igfbp6, Sert1, Lamtor3, Sulf2, Slc35f5, Gja1, Dgat1, Prps1, Rrp7a, Sparc, Wdr1,
Rpl6, Snw1, Mmp14, Ankrd9, Lgals1, Mrpl28, Slc25a30, Eif2s2, Syncrip, Phldb1, Atp5mc1, Churc1, Ppa1, Esam, Cd36, Sdhd, Prdx1, Rps20, Fermt2, Bach1, Pln, Acta2, Acad8, Apln, Cox7b,
Mrpl30, Ddit4l, Cryab, Septin2, Pgk1, Tmem11, Amfr, Lamtor4, Cops9, Asic3, Uqcrh, Nedd4, Bmpr2, Guk1, Rrad, Mrpl41, Crat, Tmem147, Ccnd2, Tmem126a, C10h1orf35, Cavin1, Agl, Ybx3, Cpd,
Cdc5l, Puf60, Prpf6

Gene list: Amitriptyline-20 mg/kg in Water-Rat-Heart-3d
